# CPC020 VCAP 24H-BRD-A49848186-10.0

Organism: Homo sapiens
Source: Enrichr library LINCS L1000 Chem Pert
Set type: genes differentially expressed after treatment with a drug or compound
Resource: https://clue.io/

Up-regulated or higher (20):
ZSCAN16, ZRSR2, PTK2B, HSPH1, BIN1, ARPP19, CASP10, ZSCAN12, DHRS12, CENPM, ASMT, ZZEF1, ZYX, AKT3, ZNHIT1, PPP2R3C, C6orf62, ZPBP, HADHB, BTF3P11

Down-regulated or lower (18):
IMPG1, CEP68, MIA2, MVB12B, KNG1, OGT, ID4, ENSA, ETS1, NRXN2, ITPR1, GJB3, CLU, MAP7D1, GNA11, ATN1, NRIP3, HTR5A
